Organism: Homo sapiens
Source: Enrichr library L1000 Kinase and GPCR Perturbations
Set type: genes differentially expressed after knockdown, knockout, mutation or overexpression of the named gene
Resource: https://clue.io/

Up-regulated or higher (300):
TBX1, SLC9A3, EIF4G2, RPL7A, CNGB1, ZNF276, CRX, RFX3, C19orf73, IGSF9B, ITGB3, RTCA, OR2B2, ANKRD53, NEU2, ADARB1, CLBA1, SPACA1, CCDC40, NRL, FANCA, N4BP2L2, ARHGAP1, ZNF80, MMP1,
HRH3, TAS2R4, NIPBL, MED23, TERT, PDE1C, PSPN, DOHH, CHRNA4, OR2W1, ZNF586, TRPC2, ACTG1, ZMYM1, TRIM58, NCLN, SPIDR, F2RL3, ABHD4, PIGO, ABCC9, RPL7, BAZ2B, PPFIA2, LYVE1,
GPLD1, ZNF492, TREML2, ZNF224, STK17B, SLC6A2, ABCB8, PPIA, CEP164, RPS2, L3MBTL1, PAFAH2, MEF2D, GNAT1, DCAF13, SEMA3D, SPAG11A, TXNL4B, TAS2R13, CRHR2, TBR1, IL17A, OR10H2, RPS19, PEX16,
RPS20, VAX2, FETUB, H2AC15, ARK2N, QTGAL, MINDY1, ANKMY1, SOCS3, AP5Z1, MPIG6B, VHL, CDY1, H4C7, ZNF609, BTRC, LOC257152, NPC1, PDGFB, RPS23, DGCR6L, RAD54B, HTR7, MYLK, KCNA10,
BTN2A3P, KCNK15, DYNC2I1, LOC100507630, HFE, RAB40A, CUX2, IFT38, CR1, PLA2G2F, TLL2, PDX1, SLC25A40, MAU2, KIAA0509, ZKSCAN4, EXOSC2, IBTK, USP22, PHF3, FKBP15, KCNA4, KPLCE, PDE2A, PCDHA10,
FAM76A, CRYBA4, REXO4, N4BP3, CBR1, ZNF287, PACSIN3, HR, DHX34, PRMT2, MYT1L, CROCCP3, SPDEF, S1PR2, SLC16A8, AMELX, SPATA31C2, HEATR6, SLC24A1, CEBPA, TDRD1, XYLB, KRTAP4-7, MTOR, PDIA5,
NR6A1, ZKSCAN5, API5, RAD52, NBR2, TAS2R3, ECD, TIMM50, NSD3, CYP2C8, ERC1, MID2, MRTFA, VPS53, CDKL5, NRF1, ZNF257, BPESC1, SIRT5, AIPL1, TTLL5, MAP3K4, DENND2D, MYCBP2, TNIP3,
KDM8, GLP2R, PCDHGA9, RECQL5, C22orf31, CENPF, TRBV10-2, KLF17P1, RAD21L1, DRICH1, ALOX15, LOC400084, FLJ42627, MYCNOS, SHMT1, RREB1, KIF25-AS1, TEDAR, HGC6.3, FPR2, OR11A1, CSPP1, CEP250, EIF2AK1, POLL,
SHOX, FOXD3, SEMA3B, RPL17, MLN, ZNF154, PRKAA2, BRF1, MAN2B1, RBP3, CCT8L2, ASMT, RPL32, FN3K, EEF1A1, PRDM10, CNTFR, P2RX3, OR3A2, S100A6, LOC729799, RARS2, RDH8, ACOXL, GAPDH,
ST3GAL4, CNTN2, SACK1E, ECH1, ULK2, TBC1D22B, GJA9, FHIP2B, PCDH11X, SLC4A5, LOC646934, CACNA1B, TSKS, CACNA1E, TNXB, PLP2, HCG9, IVD, EXD3, TLL1, WDR7, RAP1GAP, RPS27A, USP32, CEP162,
KCNJ4, FUT9, FKBPL, MGC2889, SEC14L5, ZNF440, TBL1Y, SYF2, KLF8, SHC3, DDX28, ETV3, CRACDL, ATF7IP, SMIM14, MAGEB3, C5AR2, CEP131, CCDC85B, HTRA1, NOX3, ZNF614, ZIM2, TEX12, GRIN1,
TATDN2, EIF4A1, RPS18, PCDHGB6, ZNF839, CCDC106, RBM6, BAIAP2, ARNT, FBXW10B, DDX42, TACR1, ATP4B, ITFG2, MRPS12, SLC5A4, KLHL35, SPATA31F2P, PDIA2, TMEM115, PLLP, LOC220077, LPAR4, PRLH, CCR6

Down-regulated or lower (300):
BLMH CACTIN ANKRD34C SRF PHAF1 ABI2 RIMS3 ERAP1 FUT4 MIEF1 RGS19 SYT5 ZNF471 SOS2 CRYGA SNW1 ADAM18 RIBC2 HLA-DQB2 HRC IGHG1 GNPDA1 KRT76 PLSCR3 MFNG
TAF1B UBE2I NT5DC3 RPP38 ABCB9 CST8 TFDP3 TAS2R7 TIGD6 IP6K2 RPE65 AMBN SCARB1 INPP5D HOXB8 PRDM9 MAGEC3 SPAM1 DNAH6 NOAZFP STIM1 TLX3 GABRA6 LILRB1 TBX10
PPP1R3A GABRG3 TMEM39A CNOT2 PFKFB2 SCUBE3 ITPK1 SNX6 SLC7A1 ZNF79 PPP2R1B EBNA1BP2 UCP3 ADAM22 IL36R TSSK1B LPAL2 SAMD4A COL19A1 GJB3 NUMB PTK2 LATS1 RPS29 DNAJA4
B3GALT1 PHLDB1 PIK3C2B MYO3A ALX3 PCDHGC3 GUCY2C NSUN7 SIVA1 PPP2R5E TCP10L3 METTL5 SYCP1 NSFL1C CD58 LOC100131298 TAS2R8 TBCD PCBP3 RPS6 GMEB2 CEP41 IFNA4 SNTB2 ZW10
FAM110D COLEC10 SMARCD1 DYRK1A ATXN2 MYOD1 CRKL BTG4 ELOB BAIAP2L2 CAPN10 H2BC3 H2BC15 MAPK1IP1L E2F4 LOC1720 BIRC5 SAGE1 WDR48 LOC145678 SMARCA5 RPL27 THPO KCNC2 GP6
GPR173 PLAGL2 CERK BRD7P3 LINC01558 BNIP1 SPATA6L KCNJ3 GPR35 FGF22 HSD17B10 RPS13 CAST RBMS2 DDR1-DT COX10 GJA8 BAG3 SYN3 GIPR LPAR2 NCR2 MYH4 MFAP3 WNT8B
NCK1 PDPK1 AKAP6 TES SOX14 DMC1 SUZ12 GNAO1 MLXIP PUS7L H4C13 MTNR1B ZNF280B LILRP2 INTS12 ATOH1 GNAT3 RPA1 CNGB3 ZNF132 PLCH1 MGAT5 PREX2 ATP2C1 SPR
SCIN RPS3A CETN1 KDM5B EDDM3A MPPED1 LINC00472 BRPF1 PER2 ATF7 PCDHB1 GRN MRPL19 OR7E19P CHRM5 IRS4 HTRA2 HLA-DRB6 MUL1 PCNX2 RPL34 ZCWPW1 LOC57399 RCE1 FAM20B
DCC ZNF250 TRMT9B SPATA2 SIRPB1 KCNH1 ZNF710 FLJ11292 LOC51145 RRP12 ANKLE2 GLI1 KCNC3 OR2H2 LRRC1 SPO11 RHO DRD3 RPS27 IRAK3 HCRTR1 VPS16 MASP1 NEK1 ADAM20
YWHAH-AS1 CYLC1 PTTG3P CADPS UBE2C KIR2DS1 NDUFA2 ADSL MGAT3 PBOV1 TEX15 ZNF16 NRAP JMJD6 ASCL2 EXOSC7 ABCD2 CD320 PIK3R4 SFRP5 CPSF6 RYK RPL3L RNF32 MAP7D3
CNGA1 TOP3B NKRF TPM1 HERC3 LOC100128640 GNG13 OPRM1 POU6F2 HOXB9 MMP26 DHX15 CLCN1 RGS6 CD300C CDK1 CLDN16 WDR74 LRRC37BP1 CDC23 ETF1 MAPK9 PHKA2 FKBP1A NOS1
IL1RAPL2 CENPO MMP20 GLRA1 GNL3LP1 P2RX2 NPHP1 HABP4 C3orf18 DMP1 OR7C1 POLR2D SSTR1 IST1 LIFR H4C6 CDH4 ENOX2 TFIP11 FAM114A2 TBC1D1 SIK2 MTA1 KLF15 FAM182B

Gene list: PTGER4 knockdown 96h HT29
